Gene set: AE-97-TS20_0.1uM
Species: Homo sapiens
Database: Harmonizome dataset NIBR DRUG-seq U2OS MoA Box Gene Expression Profiles
Description: Dose=0.1uM, Nicorandil, Natriuretic peptide receptor A agonist;Nitrate;Vasodilator;K(ATP) Channel Activators targeting NPR1 (Novartis, 47528)
Link: https://pubchem.ncbi.nlm.nih.gov/compound/47528
Set type: drug perturbation
Association: gene-drug perturbation associations by differential expression of gene following drug perturbation
Measurement: gene expression by RNA-seq

Increased expression (29):
PQBP1, RPS29, RPS27, PPDPF, S100A2, RPL18A, RPS16, GNA12, RPL38, FAU, RPS14, RPLP2, RPL37A, C19orf33, DAD1, EIF5AL1, RPLP1, RPL15, CRYAB, RPS21, NDUFA11, RPL31, MLF2, UBC, NME1-NME2,
RPLP0, RPL18, TMSB10, MYL12B

Decreased expression (5):
MAGEF1, DHRS2, PKM, PPP1R37, ZMPSTE24
